Organism: Homo sapiens
Source: Enrichr library LINCS L1000 Chem Pert
Set type: genes differentially expressed after treatment with a drug or compound
Resource: https://clue.io/

Up-regulated or higher (69):
AKR1C3, ANKRD36B, APOA1, ARL4C, ASNS, ATP1B1, BLNK, BNIP3L, BPHL, CCDC85B, CCPG1, CD36, CHMP4A, DDIT4, DSP, DUSP6, EGR1, EIF5A, ETV5, FKBP1B, FOLR1, FOXO4, GALNT6, GCLC, GDPD5,
GLRX, GSTA1, GSTZ1, HMG20B, IGHM, MBTPS1, ME1, MT1X, MYO6, NEBL, NEU1, NFKBIE, NIPSNAP1, NPIPB3, NTS, OAT, ORAI3, OSBPL10, PBXIP1, PCK2, PHGDH, PLEKHB1, PLIN2, PPP1R15A, PRUNE2,
QPCT, RALGDS, RGCC, SELENOP, SLC2A3, SLC6A8, SLC7A5, SPATA2L, SPINK2, SPINT2, STAB1, STXBP1, STXBP2, SULT1A1, TGFBR2, TSPAN13, TUBB2A, VEGFA, YPEL5

Down-regulated or lower (75):
ANP32E APOBEC3B AURKA AURKB BIRC5 C3 CA12 CALML5 CBR3 CCNA2 CCNE2 CD24 CDC42EP3 CDC6 CDCA4 CDK1 CENPA CLDN8 COL15A1 COL6A1 CRISP3 CSGALNACT1 DEFB1 DLGAP5 E2F8
ERAP2 EXO1 FOXM1 GLIPR1 GTSE1 HERC6 HOXA10 HOXC6 IFIH1 IFIT1 IGFBP5 ISG15 IVL KIF18B KRT23 LMNB1 MAD2L1 MKI67 MUC5B MYBL1 NCAPG NDC80 NELL2 NMI NREP
NTRK2 NVL PBK PDZRN3 PI3 PLA2G2A PLK1 POSTN PRC1 PRSS23 RCC1 RRM2 S100A7 S100A9 SCUBE2 SLC1A3 SLC26A2 SLC39A8 SLPI SPC25 SPINK5 TIMM9 UBE2C YKT6 ZEB1

Gene list: LJP005 MDAMB231 24H-TG-101348-1.11
